Gene set: Total Sequence Control Pd-L1 GSE128742 1
Species: Homo sapiens
Database: Enrichr library RNAseq Automatic GEO Signatures Human
Study: GSE128742
Set type: genes differentially expressed between conditions of a GEO RNA-seq study

Up-regulated or higher (250):
ABCC4, ABCC5, ACTR3, ADAM19, ADCY9, ADGRA3, ADPGK, ADRB2, ADRM1, AFG3L2, ALG1, ALG12, ALG3, ANXA1, APAF1, APEX1, APMAP, ARHGAP22, ARHGDIA, ARMC5, ARPC4, ATP13A1, ATP1B3, BAIAP2, BLCAP,
CALB2, CASP3, CCNY, CCNYL1, CD59, CDC42SE1, CFAP157, CHRAC1, CLN6, CLTA, CNNM3, COL17A1, COPRS, COQ4, COX20, CRCP, CS, CSK, CXCR4, DDX31, DGCR2, DNTTIP2, DPM2, DPP3, EDN1,
EDN2, EEF2KMT, EFHD2, EFNB2, EFR3A, EGLN2, EIF1AD, EIF3B, EIF3K, EIF4E2, EIF5B, EIF6, ELOA, ELOVL1, EMP3, ENTPD5, ENTPD6, EPC1, EPHA4, ETS1, FAM111B, FAT1, FEM1C, FERMT2, FJX1,
FURIN, FXYD5, G3BP1, GAD1, GAR1, GATAD2A, GIPC1, GLIPR1, GLS, GLTP, GLYCTK, GNL3L, GPAT4, GPATCH4, GRK5, GRPEL1, GRWD1, GUK1, HDAC1, HELLS, HMGA2, HMOX2, HNRNPA1P33, HS3ST1, HSD17B10,
HSP90AB1, HSPA8, IBA57, IGFBP3, IL6R, IPO4, ITGA6, ITGB1BP1, ITPA, KAT2A, KIRREL1, KLHDC3, LDHA, LETM1, LRFN4, M6PR, MANEAL, MARVELD1, MBOAT1, MCM3, MCM4, MCM5, MECOM, MED19, MED22,
MEPCE, MESD, MIMS1, MPDU1, MRPL15, MRPS25, MRPS6, MSN, MTCH2, MYD88, MYEOV, MYO10, NAV3, NCDN, NDUFB2, NFYA, NHERF2, NOSIP, ORAI1, OSGEP, PAGR1, PBDC1, PCNA, PDLIM7, PEA15,
PIP5K1C, PISD, PITPNB, PITRM1, PKM, PKP3, PLOD3, POLE4, POLR1A, POLR1G, POLR2L, POLR3B, POMT2, POP5, PPP2R1A, PRDX4, PTPRK, PTRH2, PTRHD1, QDPR, RBM19, RDH13, RELN, RMDN3, RNF167,
RPP40, RRP7A, SAMD5, SBDS, SCARB1, SDHAF2, SEC11C, SEMA7A, SERTAD1, SFXN3, SGK1, SGMS1, SH2D5, SH3TC2, SHANK3, SIGMAR1, SLBP, SLC10A3, SLC25A10, SLC29A1, SMIM12, SMURF2, SMYD5, SOAT1, SOX9,
SPOCD1, SPON1, SPR, SRPRB, STAT3, STIM2, STRIP2, STT3A, STX3, SURF2, SYS1, TEAD4, TEX10, TEX2, TEX261, TFRC, TGFBR3, THBS1, TIMM13, TJP2, TM2D2, TMEM109, TMEM164, TMEM165, TMEM208,
TMEM33, TMEM41A, TNFAIP1, TNFAIP3, TOR2A, TPST2, TRMT10A, TRMT61A, TUBB2A, TUBB3, TUSC2, TXN, UBAP2L, UCHL3, UPF1, URB2, URM1, VIM, XXYLT1, YWHAQ, ZDHHC16, ZDHHC5, ZNF185, ZNF823, ZNRD2

Down-regulated or lower (250):
IL2RB, MKX, NIPSNAP1, HTR1D, ADGRB2, ULK2, PROB1, PIK3AP1, KYAT1, PDIA4, SCNN1A, ALPK1, DLEU7, KRT80, AARS1, CADM4, PBX1, MCTP1, ST6GAL1, SLC2A12, AIF1L, NYNRIN, TRIM2, FADS2, FBLN7,
PPM1M, C5orf34, IL21R, MEIS3, PDLIM3, CLIC3, CYP11A1, OGDHL, TSPOAP1, CLDN1, CLIP4, ABCG4, REEP2, AJUBA, DNAJC22, PPL, SDHAF4, CCNG1, TMEM25, OLFML2A, FBXW11, OTUD1, SLC7A11, HSPG2, SUDS3,
ZMYND8, KRCC1, TMEM121, FUT1, PPP1R35, KMT5A, LDLR, PDE4D, SH3PXD2B, EPB41, CXorf38, H1-10, TP53I11, MRC2, TRIM4, TMT1A, GOLGA5, RBM20, PHGDH, TOM1L1, IDI1, NDRG4, IRF5, PPP1R9A, CYP39A1,
ACOT1, ARNT2, PTP4A3, ANKIB1, NFATC4, MX1, RHOF, MDK, IL6, SALL2, NSUN7, HPCAL4, SARM1, CEP120, SLC9D1, XIRP1, PCK2, EEIG2, MATN3, BMP8B, CAVIN2, MAGEF1, CCDC106, BAIAP2L1, PDGFRB,
CRADD, GAMT, N4BP2L1, C2orf72, FAM184A, MLXIPL, SLC1A3, GYG2, NEK3, RGS3, FOSB, DLG4, PPARA, SHMT2, PRKCE, CBX7, PHF21A, SSH3, GPR162, RASGRF1, DMBT1, NR4A1, PYROXD2, EEF1A2, FAM149A,
PHYHD1, NMNAT2, CTSV, NEURL1, INHBE, TJP3, TLCD4, RASD1, PDK4, KLC4, ACSS3, IL20RB, FHL1, ICAM5, FBXO2, MXI1, NLGN1, PPM1E, TRIQK, KIFC3, TANK, BRSK1, HID1, IRF2BP2, PNMA8A,
TMEM71, GFPT1, DRC10, FDFT1, EGF, CYFIP2, SNTB1, SRR, TLE2, PCYOX1L, PCSK9, NRCAM, MOCOS, P2RX6, UCP2, SMTNL1, TMEM190, PSAT1, MCAM, CSF3, PDE4B, FADS1, EXPH5, IER3, HIF1A,
MUC4, CYS1, EDIL3, DHCR7, GNRHR2P1, ARTN, NUPR1, JMY, RNF41, TOP2B, PLEKHA4, TSKU, C5, ADAMTSL4, PAQR6, DLG3, NNT, CDK2AP2, TGIF1, MAP2, KRT81, SLC1A7, RNF187, CSF2, GMPR,
DNM1, GSE1, KCTD16, PNPLA2, GOLGA2P5, SPX, ARHGEF2, UBALD2, CXCL2, SYTL1, ATRNL1, AVPI1, ETV5, GARIN5B, LMO4, CEP70, JDP2, LZTFL1, HERC5, RASD2, DEF6, OR2A20P, SSPOP, PALM, DDR2,
CEBPG, TMEM61, ZBTB10, APOLD1, SPA17, TCEA2, NUP210, SEC14L6, ATF3, NIBAN1, STON1, PPP1R26, ZNF467, EFS, RNF112, PDE9A, RASSF2, PKNOX2, ZNF362, PAPPA2, NANOS1, EGR1, COL8A2, RHBDD2, AZIN2
